Organism: Mus musculus
Source: Enrichr library RNAseq Automatic GEO Signatures Mouse
Set type: genes differentially expressed between conditions of a GEO RNA-seq study

Up-regulated or higher (250):
Sp110 Stard5 Pbx4 Scd2 Tmie Cpq CR936839.1 Cd86 Tnfrsf14 Chlsn Slc29a1 Ubash3a U2af1l4 Lta Pacsin1 Ampd2 Gm9843 Cish Scart2 Tmem231 B9d1 Apol7e Mdn1 BC029722 Ramp1
Adam19 Bbs2 Tspan13 Ank 1600014C10Rik BC021614 Pdk1 Wdr6 Ccr7 Prkcb Zfyve28 Rpl39 Rpl15-ps3 Tnf Tesc Tmem9 Myc Egln3 Dennd2d Atp8a2 Abcb9 Pik3r2 Snrk Pcyox1 Ctla2a
Mib2 Ptger4 Specc1 Gys1 Tiam1 Cd28 Fbxl20 Limd2 Il27ra Nxpe3 Arf3 Apol9b Ucp2 Idh2 Pfdn5 Tmem154 Cd69 Etv6 Rpl17 Rpl36 Rab32 Ltb Use1 Ccr6 Ubtd1
Lpxn Lat Sesn3 Mrpl52 Agfg1 Ptprs Rps28 Btla Spsb1 Ncoa7 Rps14 Lysmd4 Irf4 Asb2 Rplp1 Rgs1 Rasal3 Rps23-ps1 Art4 Zfp1009 Gm10275 Eps8l1 Lipo3 Myo3b Snap47
Mccc2 Qpct Nek9 Nek8 Mxd4 Eef1b2 Rab37 Rps9 Gnb1l Cxcr5 Disp1 Dock9 Wnt10a Rpl34 Dnajc28 Cd3d Vwa5a Whrn P2rx7 Mpp1 Hsdl1 Grn Uba7 Arid5a Phldb1
Gm7536 Rpl24 Mrtfb Ckb Zfp968-ps Zfp219 Rps18 Iigp1 Ctla4 Dffb Lrrc61 Icos St8sia1 Alkbh1 Mgst2 Apol9a Tns1 Cd4 Wdr73 RP23-41B18.5 Gsn Akap12 Nfkbia Gpr83 Nr1d1
Igsf23 St3gal1 Abi3 Ramp3 Slamf6 Cacna2d4 Bambi-ps1 Arhgef3 Rps26 Traf1 Dzip1 Abhd15 Zfas1 Abhd8 Ldb1 Isg20 Tmem176b Zfp467 Dtx1 Lbp Antkmt Rpl38 Zfp28 Gramd1a Cyb5a
Tnfrsf4 H2-Oa Il16 Znrf1 Gm10146 Itm2c Slc39a11 Mppe1 Rgcc Igflr1 Rps27 Atp9a Rps13-ps2 Izumo1r Rpl26 Ccr4 Ifnar2 Tespa1 Rpl27-ps3 Mst1 Sp6 Camkk1 Rgs10 Ifi27l2a Uba52rt
Il17re Inpp4b Chd3 Synpo Pcca Tmem176a Ldhb Rpl18 Pip4k2a Zfp687 Ccnd2 Dcaf8 Dusp6 Capn3 Sall2 Rps21 Mrps6 Fbln1 Arfgap3 Kcna2 Socs1 Tspyl3 Gm10273 Rps15a Prmt2
Tox2 Gvin3 Gbp10 Acvrl1 Ptprcap Chst15 Ctss Nsg2 Tcf7 Rnf19a Tcn2 Atosa Gpr18 Erdr1x AC149090.1 Slc16a5 Rpl37a Gm20518 Rpl32 Cnr2 Gpr55 Gm15427 Krt83 Ptpn7 Smim12

Down-regulated or lower (250):
1500009L16Rik, 4930523C07Rik, Acsbg1, Actg1, Actn2, Actr3, Adam8, Add3, Adgre5, Ahnak, AIM1, Anxa1, Anxa2, Anxa6, Ap3s1, Arhgef18, Ass1, Atp1b3, Atp8b4, B3gnt5, Baiap3, Bhlhe40, Bin2, Calm1, Capn2,
Carhsp1, Ccl5, Ccnb2, Ccr2, Cd19, Cd209b, Cd22, Cd24a, Cd47, Cd48, Cd55, Cd74, Cd79a, Cd79b, Cdc25b, Cdc42, Cdc42se1, Cdca3, Cenpa, Chst3, Ckap2, Cks1b, Cmah, Cmpk2, Crip1,
Crmp1, Crybg3, Cst3, Ctsd, Cx3cr1, Cxcr6, Cybb, Cyp4f18, Ddx28, Cr2, Degs1, Depdc1a, Dhrs7, Dock11, Dock2, Dock5, Dpp9, E2f2, Ehbp1l1, Eif2s1, Emp1, Emp3, Epha8, Epsti1, Esm1,
Fam107b, Farp1, Fbxo22, Fcer2a, Fcgrt, Fes, Fgl2, Flna, Gars1, Gas7, Gbp2b, Glipr1, Glipr2, Gm11346, Gm13237, Gm15093, Gm6637, Gna15, Golm1, Gpr68, Grb7, Gvin4, Gzma, Gzmb, H2-Aa,
H2-Ab1, H2-Eb1, H2-Ob, H2az1, Haao, Hexb, Hip1r, Hmgb2, Hmgn2, Hsp90b1, Dap, Ifitm3, Igkc, Iglc3, Iglv1, Il18rap, Immt, Itga4, Itgb1, Kcnab2, Kcnj8, Kcnq2, Kif2c, Klf2, Klf6,
Klrg1, Klrk1, L1cam, Lbr, Lgals1, Lgals3, Lsp1, Ltb4r1, Ly6a2, Ly6c2, Ly6d, Mad2l1, Map6, Mapre2, Mitd1, Ms4a4b, Mtpn, Myadm, Myo1f, Myo1g, Ndrg1, Nebl, Nedd4, Nfatc3, Nfic,
Nhlrc3, Nhsl2, Nkg7, Nqo2, Nrip2, Nrm, Osbpl3, Osbpl5, Ggt1, Pglyrp1, Phf11b, Plec, Plek, Plekhg3, Plp2, Pltp, Plxdc1, Pmaip1, Pogk, Prelid1, Prr11, Prr5l, Prss16, Ptpra, Ptprj,
Rab11fip4, Rab8a, Racgap1, Rap1b, Rasa3, Rasgrp2, Rasl11a, Reep5, Riox2, Ripor2, Rnf125, Rora, Runx2, S100a10, S100a11, S100a4, S100a6, S1pr1, S1pr4, Sar1a, Sdcbp, Sec24d, Selplg, Septin11, Serpinb6b,
Sgk1, Sgo2a, Spp1, Sh3bgrl3, Sike1, Slamf1, Slamf7, Slc25a24, Slc33a1, Slc35c1, Slc4a7, Slfn10, Smpdl3b, Xdh, Spn, Sppl2a, Add1, St3gal6, Stag1, Stk38, Stmn2, Sun1, Swap70, Tagln2, Tax1bp1,
Tbc1d2, Timd4, Timm23, Tmem71, Tmprss13, Tns2, Tpm3, Tpm4, Tspo, Tspoap1, Tuba1a, Tubb3, Txndc5, Ube4a, Vim, Wasf2, Wbp2, Wdr89, Wsb1, Xrn2, Ywhaq, Ywhaz, Zbtb32, Zfp953, Zyx

Set: Antigen-Specific Secondary Chlamydia Trachomatis GSE146265 1
Study: GSE146265
